Gene set: 3d NIM
Species: Rattus norvegicus
Database: Enrichr library TG GATES 2020
Set type: genes differentially expressed in rat or human cells and tissues after a compound
Resource: https://toxico.nibiohn.go.jp/english/

Genes (174):
Abcc3, Abcg5, Abcg8, Abhd2, Adh7, Adora2b, Ahctf1, Akr7a3, Aldh1a1, Aldh1b1, ALDR5, Anapc2, Anxa7, Dao, Arrdc4, Asb5, Aspm, Atxn1l, Aurka, Aurkb, Axin2, Bub1, Cbll1, Ccna2, Ccnb1,
Ccnb2, Ccnd1, Cdc20, Cdc25b, Cdc42ep3, Cdca3, Cdk10, Cdkl5, Cdkn3, Cenpw, Cgn, Chn2, Cidea, Cimap1b, Cldn10, Clmb, Col1a2, Comp, Cpa3, Cxcl13, Cyp1a1, Cyp2j4, Cyp2t1, Cyp3a23-3a1, Cyp4v3,
Cyp8b1, Dab1, Dcp2, Dram1, Ect2, Efna5, Lbp, Fgf1, Filip1l, Fitm2, Fkbp5, Foxn3, G6pc2, Gbgt1, Glt1d1, Gsta3, Gstt3, Gtpbp4, Gzma, H6pd, Hmmr, Hnrnpa2b1, Hnrnpu, Hyls1, Ifit3,
Igg-2a, Il1rn, Inmt, Ints6, Irf7, Isg15, Kcnj15, Kif11, Kif20a, Kif20b, Kif22, Klhl25, Cdk1, Lmo7, LOC100366216, LOC102546766, LOC102549203, LOC102550606, LOC501038, Lox, Ltbp4, Ly6e, Map4k4, Mcpt1, Mecom,
Mex3b, Mgst2, Mki67, Mpeg1, Ms4a6a, Mt2, Mx2, N4bp2l1, Ncoa5, Nfe2, Nfe2l2, Nim1k, Nop58, Nrep, Nrp2, Nuf2, Nupr1, Oas1a, Onecut2, Orm1, Paqr9, Pck2, Pdp2, Plin2, Pnisr,
Pnn, Popdc2, Ppp2r2b, Pptc7, Prc1, Prkab1, Ptprj, Racgap1, Rbm39, Rcan2, Reep6, Retreg1, Rnf144a, Rnf144b, Scrn1, Sfpq, Shcbp1, Slc34a2, Slc39a10, Ca1, Slc45a3, Slc6a6, Slc8a1, Smc2, Spc24,
Srrm2, Stat1, Stat3, Stmn3, Taf1b, Tasor2, Tead1, Thbd, Tnnc1, Top2a, Tra2a, Trim47, Ube2c, Ugt2b1, Ugt2b34l1, Ugt2b7, Unc5cl, Upp1, Usp18, Vnn1, Wfdc21, Xiap, Zfp207, Zfp955a
